Gene set: Plasma Coupled Division-Dependent Hypomethylation GSE70294 1
Species: Mus musculus
Database: Enrichr library RNAseq Automatic GEO Signatures Mouse
Study: GSE70294
Set type: genes differentially expressed between conditions of a GEO RNA-seq study

Up-regulated or higher (250):
1600014C10Rik, 1700030K09Rik, AB124611, Abca7, Abcc10, Ablim1, AC149090.1, Acap1, Acox3, Acsf2, Acss1, Adamts10, Adcy7, Afmid, Akap8l, Ankrd12, Ano6, Ap3m2, Arhgap15, Arhgap17, Arhgap27, Arhgap30, Arhgap4, Arhgap45, Arhgef1,
Arrdc1, Atp10d, Atxn7, Bank1, Baz2a, Baz2b, BC037034, Bcas3, Bcl11a, Bcl2, Bin1, Blk, Bloc1s1, Btg1, Casz1, Ccnl2, Cd37, Cd79a, Cd79b, Cd83, Cdk5, Cflar, Chd3, Ciita, Cipc,
Clcn2, Clk1, Cnr2, Coq10a, Coq8a, Cpm, Crlf2, Crtc1, Cul9, Cyth1, Dbp, Dcaf11, Degs2, Dennd1c, Dexi, Dmac2, Dop1b, Dpp4, Dpp7, Dusp16, Eif3f, Epsti1, Evl, Fam169b, Fbxl20,
Fcer2a, Fcrla, Fcrl1, Ffar2, Flt3l, Fmnl3, Foxp1, Fuca1, Fuz, Gabbr1, Gba2, Gbp5, Gcnt1, Gdf11, Gdi1, Gimap3, Gimap8, Gm20605, Gmip, Gng2, Gngt2, Gpr108, Gramd2b, Grap2, Grcc10, Grina,
Grk3, Gsn, Gys1, H2-DMb1, H2-M3, H2-Oa, H2-Ob, H2-Q4, H2-Q6, H2-Q7, H2-T23, Helz2, Hexa, Ifi203, Ifi209, Ifnar2, Ifngr2, Ift140, Il27ra, Il2rg, Il4i1, Inpp5k, Insl3, Irak3, Irgq,
Itpr2, Jak3, Kcna3, Kctd2, Kdm5d, Kmt2d, Lemd2, Leng8, Lrch4, Lrrk2, Lynx1, Map3k19, Marchf1, Matk, Mdp1, Metap1d, Mgrn1, Mindy1, Mroh1, Mxd4, Nfkb2, Nfkbie, Nop53, Notch2, Pag1,
Parp14, Parp3, Pax5, Pbxip1, Pdcd4, Pde4d, Pdlim2, Phc1, Pik3r4, Pip4p1, Plaur, Plcb2, Pld3, Plekhg2, Plekhm1, Pnisr, Pnkp, Pnrc2, Pold4, Polm, Ppp3cc, Ppp4r1l-ps, Ppp6r2, Prcp, Prdm11,
Ptpdc1, Ptpn6, Rab4b, Rasal3, Rbm5, Retreg3, Rflnb, Rfx5, Rgl2, Rgs14, Rhbdf2, Rnase6, Rnf111, Rnf114, Rnf166, Rnf167, Rnf213, Rpl17, Rpl21, Rps20, Rtl6, Rubcn, Sdc4, Senp7, Sesn1,
Sesn3, Setbp1, Sh3bp2, Sh3gl1, Sh3kbp1, Sh3pxd2a, Shisa5, Siglecg, Slc28a2, Smim14, Snn, Snx8, Soat1, Sp100, Spns3, Stat1, Stat2, Stk11ip, Stx16, Tbc1d10c, Tcn2, Tlr1, Tm6sf1, Tmc8, Tpp1,
Traf3ip3, Trim12a, Trim12c, Trim30a, Trim30b, Trim30d, Trim34a, Trim7, Tspan32, Uba7, Uckl1, Unc93b1, Wdfy2, Xaf1, Zbtb18, Zer1, Zfand3, Zfp354c, Zfp358, Zfp513, Zfp799, Zgpat, Zmym6, Zswim8

Down-regulated or lower (250):
Sec23ip, Timm17a, Cenpv, Diras2, Jade3, Bhlha15, Gng12, Cdkn2a, Hspa13, Cenps, Agpat5, Xk, Vkorc1l1, Endou, Tmem132a, Umps, Scarb1, Jpt2, Naa15, Slc35g1, Ampd2, Arf4, Glipr1, Sh2b2, Zc3hav1l,
Armc1, Bcat1, Uchl5, Sec61a1, Tmem39a, Creb3l2, Gclm, Pmpca, Nuggc, Gmps, Plxna1, Tmem97, Gm10053, Cycs, Nek6, Emc7, Palm, Mrpl50, Kcns1, Golt1b, Creg1, Haus6, Rhobtb1, 4930524J08Rik, Spr, Zdhhc2,
Eif4e, Ung, 2510009E07Rik, Hk2, Tada2a, Cldnd1, Atp13a3, Rbm47, Mapk6, Tars3, Nup54, Txnl1, Chml, Smn1, Clic4, Sec23b, Myadm, Prkn, Ndufs1, Calu, Slc15a3, Itga8, Rpa2, Mix23, Fam91a1,
Cdkn1a, Gemin6, Odad4, Ccne2, Eno1, Lars1, Emb, Polr2l, Slc39a4, S1pr2, Chchd4, Ighv1-72, Gcsam, Aunip, Mtdh, Gspt1, Abcf2, Selenoi, Polr2f, Ppat, Top1, Ptafr, Mtfp1, Ighe, Yars1,
Api5, Mars1, Uchl1, G6pdx, Helq, Sigmar1, Rpia, S100a10, Il2rb, Slpi, Nucleolin, Ighv1-50, Pgd, Xpot, A4galt, Nup133, Gsr, Kdelr2, S100a6, Ankrd55, Map2k3, Xpo4, Psmc3ip, Dusp14, Pde12,
Zng1, Amd1, Shisa8, Ada, Bag2, Igkv3-12, Carhsp1, Ppif, Fbxo45, Lipa, Eif3j2, Ca12, Txnl4a, Rps6kb1, Ppp1r2, Galnt7, Ssr2, Tpp2, Lyar, Cdr2, Slc19a2, Armc7, Dap, Socs2, Zmpste24,
Rassf6, Pnpt1, Klhdc2, Rgs13, Setdb1, Abce1, Igkv17-127, Ero1a, Dcaf13, Lcp2, Eaf2, Ccdc88b, Desi1, Tmco1, Zan, Coro2b, Dctd, Myo19, Skp2, Rnpep, Slc25a10, Nop58, Sspn, Skic3, Polr3h,
Dck, Uxs1, Cdk6, Ipmk, Cptp, Ly6c2, Urb2, Ass1, Knop1, Nup107, Rimkla, Reln, Slc29a1, Septin11, Cnot6, Mybl1, Zmynd19, Cpox, Ap3m1, Slc1a4, Luzp1, Egr1, Mrps22, Ostc, Bend3,
Cdc14b, Cul2, Nrp1, Pkp2, Ssx2ip, Prep, Dnaaf2, Pgrmc1, Zfp280b, Tfrc, Etv4, Psip1, Wdr18, Slc16a1, Angptl4, Nutf2, Tox, Slc7a5, Gm7334, Stt3a, Gpm6a, Gsto1, Lgals1, Tnfrsf8, H1f0,
Tmed2, Gtf2f2, Mfsd2a, Lman1, Smarca5, Apobr, St6gal1, Ube2j1, Anxa2, Ndufaf2, Fam234b, Ptgir, Pals2, Stk35, Utp4, Ube2g2, Nudcd1, Larp1, Orc1, Cep76, Rpf2, Xylb, Lrp8, Yars2
